Organism: Homo sapiens
Source: Harmonizome dataset Tahoe Therapeutics Tahoe 100M Perturbation Atlas
Set type: drug perturbation
Association: gene-drug perturbation associations by differential expression of gene following drug perturbation
Measurement: gene expression by RNA-seq

Increased expression (100):
- VIM (vimentin)
- FTH1 (ferritin heavy chain 1)
- B2M (beta-2-microglobulin)
- ALCAM (activated leukocyte cell adhesion molecule)
- MT2A (metallothionein 2A)
- CD44 (CD44 molecule (IN blood group))
- EEF2 (eukaryotic translation elongation factor 2)
- FBN1 (fibrillin 1)
- ATP2B4 (ATPase plasma membrane Ca2+ transporting 4)
- LRRFIP1 (LRR binding FLII interacting protein 1)
- PLOD2 (procollagen-lysine,2-oxoglutarate 5-dioxygenase 2)
- FN1 (fibronectin 1)
- EIF1 (eukaryotic translation initiation factor 1)
- SAMD4A (sterile alpha motif domain containing 4A)
- GBE1 (1,4-alpha-glucan branching enzyme 1)
- MYH9 (myosin heavy chain 9)
- SPARC (secreted protein acidic and cysteine rich)
- TRIO (trio Rho guanine nucleotide exchange factor)
- LDHA (lactate dehydrogenase A)
- DST (dystonin)
- FTL (ferritin light chain)
- HLA-B (major histocompatibility complex, class I, B)
- HSP90AA1 (heat shock protein 90 alpha family class A member 1)
- HSP90B1 (heat shock protein 90 beta family member 1)
- ITGB1 (integrin subunit beta 1)
- NDRG1 (N-myc downstream regulated 1)
- TMSB4X (thymosin beta 4 X-linked)
- VEGFA (vascular endothelial growth factor A)
- HSP90AB1 (heat shock protein 90 alpha family class B member 1)
- AKAP12 (A-kinase anchoring protein 12)
- SFTPA2 (surfactant protein A2)
- COL1A2 (collagen type I alpha 2 chain)
- PCBP2 (poly(rC) binding protein 2)
- HIPK2 (homeodomain interacting protein kinase 2)
- IGFBP7 (insulin like growth factor binding protein 7)
- RPS12 (ribosomal protein S12)
- ADM (adrenomedullin)
- RHOA (ras homolog family member A)
- ENO1 (enolase 1)
- MAP1B (microtubule associated protein 1B)
- CTSB (cathepsin B)
- CCDC80 (coiled-coil domain containing 80)
- ZFP36L1 (ZFP36 like 1 zinc finger CCCH-type)
- SRRM2 (serine/arginine repetitive matrix 2)
- CALR (calreticulin)
- PTMA (prothymosin alpha)
- NFE2L1 (NFE2 like bZIP transcription factor 1)
- PALLD (palladin, cytoskeletal associated protein)
- RPS3 (ribosomal protein S3)
- KTN1 (kinectin 1)
- RPS8 (ribosomal protein S8)
- DSPP (dentin sialophosphoprotein)
- TMSB10 (thymosin beta 10)
- PPP1R15A (protein phosphatase 1 regulatory subunit 15A)
- TPI1 (triosephosphate isomerase 1)
- HDAC9 (histone deacetylase 9)
- NPM1 (nucleophosmin 1)
- TIMP1 (TIMP metallopeptidase inhibitor 1)
- RACK1 (receptor for activated C kinase 1)
- SPAG9 (sperm associated antigen 9)
- HLA-A (major histocompatibility complex, class I, A)
- EDIL3 (EGF like and discoidin domains 3)
- FMNL2 (formin like 2)
- RPL12 (ribosomal protein L12)
- RPS6 (ribosomal protein S6)
- OPTN (optineurin)
- SOD2 (superoxide dismutase 2)
- MAP3K20 (mitogen-activated protein kinase kinase kinase 20)
- RPL37A (ribosomal protein L37a)
- LOX (lysyl oxidase)
- MMP2 (matrix metallopeptidase 2)
- LGALS1 (galectin 1)
- MYL6 (myosin light chain 6)
- RHOB (ras homolog family member B)
- SPTBN1 (spectrin beta, non-erythrocytic 1)
- EIF4G2 (eukaryotic translation initiation factor 4 gamma 2)
- ATF4 (activating transcription factor 4)
- MSN (moesin)
- TGFBI (transforming growth factor beta induced)
- MYOF (myoferlin)
- YWHAH (tyrosine 3-monooxygenase/tryptophan 5-monooxygenase activation protein eta)
- CSDE1 (cold shock domain containing E1)
- P4HA1 (prolyl 4-hydroxylase subunit alpha 1)
- DSTN (destrin, actin depolymerizing factor)
- ARRDC3 (arrestin domain containing 3)
- ZBTB20 (zinc finger and BTB domain containing 20)
- HLA-E (major histocompatibility complex, class I, E)
- SET (SET nuclear proto-oncogene)
- RPL9 (ribosomal protein L9)
- TIMP2 (TIMP metallopeptidase inhibitor 2)
- CD55 (CD55 molecule (Cromer blood group))
- ENO2 (enolase 2)
- CAMK2D (calcium/calmodulin dependent protein kinase II delta)
- RPL26 (ribosomal protein L26)
- LOC102724023 (glutamine amidotransferase class 1 domain containing 3B)
- ANXA2 (annexin A2)
- CANX (calnexin)
- RPS17 (ribosomal protein S17)
- JUN (Jun proto-oncogene, AP-1 transcription factor subunit)
- TIMP3 (TIMP metallopeptidase inhibitor 3)

Decreased expression (100):
COL6A3, NALF1, HMGA2, PITPNC1, MMP1, ADAMTS12, MYO10, OXR1, PRKG1, COL6A2, PDE3A, ADGRB3, ADAMTS6, MMAB, SGIP1, HSPA5, GAPDH, MAP4K4, ASPH, ATP13A3, CDH13, COL6A1, DCBLD2, FRMD4A, ZEB1,
SIPA1L3, UACA, GLIS3, RFX8, EGFR, PDE8A, EMP1, TFPI, KIAA1549L, NAV1, SEMA5A, RAI14, PDE4D, ARHGAP24, SASH1, DIAPH2, AFF3, ABI3BP, WNT5A, ANTXR2, SLC8A1, MMP12, AGAP1, LIMS1, CCDC102B,
VMP1, SAMD3, FNDC3B, MAML3, ITGA2, PRRX1, TMEM165, ITPR1, PAPPA, SEC24D, SEPTIN11, COL5A3, SEC31A, ADAMTS16, SPRED2, EGR1, ITGA1, ROBO2, LTBP1, ELL2, CLTC, FNDC3A, MON2, NCKAP5, DDR2,
GNB1, LOXL2, ATP1B3, MCL1, HS3ST3A1, UBR5, PDGFRB, RAB1A, ITGA3, CLIP2, AP3B1, PHLDA1, VCL, PRR16, DNER, TMEM263, TSHZ3, PRSS23, TFPI2, NF1, NAA16, GLG1, OSMR, EFCAB13, DLC1

Gene set: RMC-6236_hTERT-HPNE
RMC-6236 perturbation in hTERT-HPNE cell line (Tahoe Therapeutics)
